# BRD-K65598536

Organism: Homo sapiens
Source: Harmonizome dataset LINCS L1000 CMAP Chemical Perturbation Consensus Signatures
Set type: small molecule perturbation
Association: gene-small molecule associations by differential expression of gene following small molecule perturbation
Measurement: gene expression by L1000 assay

Increased expression (232):
UBE2C, H1-0, LHPP, CPNE1, MUL1, H2BC21, DPT, AGAP2, CD2BP2, RECQL4, CNPPD1, RAE1, AURKA, S1PR4, CELA2B, ACTR5, CELA2A, PTK7, RAB8A, MT1F, ZNF592, SFXN3, MAP6D1, OAZ2, PNLIP,
ADIRF, AP2S1, SRSF5, UBE2Z, CDKN2D, LMTK1, CLSTN3, CTRB2, H2AX, PIP4K2C, PSMD3, MT1M, ORC5, CELA3B, BCORL1, NPPB, GSS, AKAP7, TARP, ZNF430, KIFC1, ZNF768, POLD3, GCG, NDRG3,
ARMCX5, ABRAXAS2, INS, DOHH, CNP, ZFP36L2, FAAH, MT1G, DYNLRB1, LY6G6D, AP3M2, KCNA5, CCL5, PIMREG, PSD, PNLIPRP2, CTRC, CCNF, RETREG3, NPRL2, KLRK1, ABHD10, FAXDC2, ISLR, STARD3,
PINK1, PARD6A, UBN1, DDX27, YIPF1, BCAS1, FXR2, GIT1, DMTN, RETREG2, ZMPSTE24, IP6K1, PCDH9, THAP3, DYNC2LI1, TP53TG5, AAR2, SEMA6C, FAM171A1, TRAIP, BSCL2, APOL2, DCAF11, GZMK, EGLN2,
IQCC, ZCCHC24, CDK5RAP1, KIF3C, IAPP, KIR2DS4, ZW10, VPS35, NBL1, TMEM115, PRR5L, TUBD1, RHOB, CPA1, EIF2B4, TUBB4A, NFE2L2, KCTD7, ACP2, COX11, ADGRG3, ACACB, ERGIC3, PTTG1, TMEM62,
FAM111A, SLC44A1, RBM22, POLQ, SULT4A1, ZFHX2, EPHX1, NSG2, VAV3, TUSC2, TCN1, LZTFL1, PGAP3, VDAC3, RETSAT, DPYSL4, GRM3, TFF1, CDCA8, CD177, ELAVL3, TMCC2, CRAT, GULP1, HOXC5,
RFWD3, COX6B1, TOP3A, STMN1, CERK, TTC1, OSGIN1, LAMP5, P2RY13, DDHD2, CLASRP, MT1H, GLOD4, CD2, PIM2, C11orf68, POLR2H, GPR6, WRAP53, CACNA2D3, SNX6, ETV7, CDC42EP2, BST2, LRRC19,
GPATCH1, PLEKHG3, IFT52, NCAM1, IFIT3, NDUFS3, UBE4B, SELP, IFT22, WBP1L, CNOT9, UNC13A, MAP2K3, CENPO, RALGAPA1, DHRS11, SLC25A44, ZDHHC18, CUZD1, UBB, LPAR1, ZNF672, IP6K2, NHEJ1, STMN2,
ZNF646, GDAP1L1, IFNB1, KIF3B, TPMT, TENT5C, ECHS1, XKR8, ZSCAN16, PHLDB1, H1-3, MCMBP, CHN2, RFPL1S, TNFAIP8, MAGED1, PTPRN, CHD8, CIB2, NEDD8, TNFSF13, TK1, ABI3BP, RTF2, GCA,
CTDP1, ANKMY2, RAG1, CD244, RNF25, PRKCZ, MCF2

Decreased expression (193):
FEZ1, ASCC3, NAA35, IGFBP3, OSBPL3, JAKMIP2, RGS17, KLHL12, IARS1, SNTB1, UFM1, DNMT1, ART3, TNIK, PTPRZ1, PTPN11, CBS, NAA11, PCMTD2, ITPR2, ADCY7, CAV2, RO60, PSMG1, USP34,
ENOSF1, PXN, EEA1, CLIP1, PIK3CA, RAB3GAP2, ST8SIA4, PALMD, CALCRL, NRCAM, HLCS, GH1, TNFSF8, MTREX, ADAM20, RAP1A, GOSR2, XPOT, TPTE, DOCK4, UGT2B28, EPHB1, P2RX7, SUPT20H, PRNP,
CHM, COL4A1, SIGLEC9, UBXN4, CNBP, CBL, RPLP0, PEX7, GRK4, CLEC16A, SNX7, ERAP1, SLC4A7, EDEM3, PAFAH1B2, NCBP1, EXOC5, KPNA4, FBXW2, HMBOX1, CRCT1, IL36G, MAP3K2, UBA6, POPDC3,
ATF6B, RAB3D, SNX13, PCDHGA3, PIK3R5, RC3H2, HIPK1, HIPK2, DELE1, VPS13B, AKAP11, KCTD20, CAPRIN1, FUT1, MCM3AP-AS1, HACD3, ADPRH, TNFSF15, CDC50A, GSTA1, PAM, SLC27A6, CCL1, RHOBTB3, MCCC2,
ABCA1, GTPBP4, CHRNA9, TP63, ARHGEF11, IFI16, CELSR1, RBM26, KATNIP, AP2B1, ATP2A2, MYO9B, DOCK10, CAAP1, RPL6, DUOX1, SF3B4, ENTREP1, UGGT1, ECHDC1, ITGA5, EIF2B1, LMAN1, TCP11L1, PSMD5,
UBFD1, TKFC, RHCG, ACSL4, HDGFL3, TGFB1, BFSP2, ST8SIA2, PRKAG2, TLN1, FOXI1, KMT5A, BRWD1, DDR1, CDH18, ABCF2, BCL6, ASH1L, SUN1, TNPO1, SPG11, CAMSAP2, AICDA, PTPRF, PDPR,
FNDC3B, ERBIN, TARS1, CANX, APBB3, METTL25B, FZD6, SREK1, KLK10, ETV6, SULT1C2, ST8SIA5, GTF2I, AHR, INVS, GLUD2, PREX2, EDC3, PTPN14, TRIM22, CTAGE9, SRP9, PARVB, TAF4B, GASK1B,
IL36R, REV3L, SHMT2, UGGT2, FRMD8, OXTR, NR1I3, ERBB3, DOCK6, CSH1, SERPINB2, PLEKHS1, DNAJB5, RPRD1A, PDE4B, MED12, OGT, NCBP2
